# LJP009 HEPG2 24H-GW-5074-10

Organism: Homo sapiens
Source: Enrichr library LINCS L1000 Chem Pert
Set type: genes differentially expressed after treatment with a drug or compound
Resource: https://clue.io/

Up-regulated or higher (93):
- ABCB6 (ATP binding cassette subfamily B member 6 (LAN blood group))
- ABHD4 (abhydrolase domain containing 4, N-acyl phospholipase B)
- AKR1B10 (aldo-keto reductase family 1 member B10)
- AKR1C1 (aldo-keto reductase family 1 member C1)
- AKR1C2 (aldo-keto reductase family 1 member C2)
- AKR1C3 (aldo-keto reductase family 1 member C3)
- ALDH3A1 (aldehyde dehydrogenase 3 family member A1)
- AMACR (alpha-methylacyl-CoA racemase)
- BHMT2 (betaine--homocysteine S-methyltransferase 2)
- CDKN1C (cyclin dependent kinase inhibitor 1C)
- CES1 (carboxylesterase 1)
- CFB (complement factor B)
- CHGB (chromogranin B)
- CLU (clusterin)
- CPT1A (carnitine palmitoyltransferase 1A)
- CTSL (cathepsin L)
- CXCL14 (C-X-C motif chemokine ligand 14)
- CYB5A (cytochrome b5 type A)
- DACH1 (dachshund family transcription factor 1)
- DDIT4 (DNA damage inducible transcript 4)
- DDX3Y (DEAD-box helicase 3 Y-linked)
- DHCR7 (7-dehydrocholesterol reductase)
- DNAJB9 (DnaJ heat shock protein family (Hsp40) member B9)
- DNAJC12 (DnaJ heat shock protein family (Hsp40) member C12)
- DST (dystonin)
- EBP (EBP cholestenol delta-isomerase)
- ECHDC3 (enoyl-CoA hydratase domain containing 3)
- EFHD1 (EF-hand domain family member D1)
- FABP4 (fatty acid binding protein 4)
- FADS1 (fatty acid desaturase 1)
- FAH (fumarylacetoacetate hydrolase)
- FBLN5 (fibulin 5)
- FBP1 (fructose-bisphosphatase 1)
- G6PD (glucose-6-phosphate dehydrogenase)
- GFOD1 (Gfo/Idh/MocA-like oxidoreductase domain containing 1)
- GPM6B (glycoprotein M6B)
- GPX2 (glutathione peroxidase 2)
- GSTA4 (glutathione S-transferase alpha 4)
- HMOX1 (heme oxygenase 1)
- HSP90B1 (heat shock protein 90 beta family member 1)
- HTATIP2 (HIV-1 Tat interactive protein 2)
- IGKV4-1 (immunoglobulin kappa variable 4-1)
- IGLJ3 (immunoglobulin lambda joining 3)
- IGLV3-19 (immunoglobulin lambda variable 3-19)
- KAZN (kazrin, periplakin interacting protein)
- KBTBD11 (kelch repeat and BTB domain containing 11)
- KDM5D (lysine demethylase 5D)
- LAMP2 (lysosome associated membrane protein 2)
- LIMCH1 (LIM and calponin homology domains 1)
- LIPA (lipase A, lysosomal acid type)
- LPL (lipoprotein lipase)
- LRP2 (LDL receptor related protein 2)
- MAP1B (microtubule associated protein 1B)
- ME1 (malic enzyme 1)
- MEGF9 (multiple EGF like domains 9)
- MMP12 (matrix metallopeptidase 12)
- MMP7 (matrix metallopeptidase 7)
- NEBL (nebulette)
- NEFH (neurofilament heavy chain)
- NQO1 (NAD(P)H quinone dehydrogenase 1)
- NQO2 (N-ribosyldihydronicotinamide:quinone dehydrogenase 2)
- PDZK1IP1 (PDZK1 interacting protein 1)
- PEPD (peptidase D)
- PGD (phosphogluconate dehydrogenase)
- PHYH (phytanoyl-CoA 2-hydroxylase)
- PIK3R1 (phosphoinositide-3-kinase regulatory subunit 1)
- PIR (pirin)
- PLPP3 (phospholipid phosphatase 3)
- PPM1H (protein phosphatase, Mg2+/Mn2+ dependent 1H)
- QPRT (quinolinate phosphoribosyltransferase)
- RAP1GAP (RAP1 GTPase activating protein)
- RBP4 (retinol binding protein 4)
- RET (ret proto-oncogene)
- RETREG1 (reticulophagy regulator 1)
- SCD (stearoyl-CoA desaturase)
- SFN (stratifin)
- SH3YL1 (SH3 and SYLF domain containing 1)
- SLC7A11 (solute carrier family 7 member 11)
- SORD (sorbitol dehydrogenase)
- SPAG4 (sperm associated antigen 4)
- SQSTM1 (sequestosome 1)
- SRGN (serglycin)
- SYNM (synemin)
- TACSTD2 (tumor associated calcium signal transducer 2)
- TCIM (transcriptional and immune response regulator)
- TGFBR3 (transforming growth factor beta receptor 3)
- TRIM16 (tripartite motif containing 16)
- TSKU (tsukushi, small leucine rich proteoglycan)
- TSPYL5 (TSPY like 5)
- TXNRD1 (thioredoxin reductase 1)
- UCHL1 (ubiquitin C-terminal hydrolase L1)
- UGDH (UDP-glucose 6-dehydrogenase)
- WIPI1 (WD repeat domain, phosphoinositide interacting 1)

Down-regulated or lower (57):
GLIPR1, GBP1, CITED2, SELENOW, KLK5, PEG3, SPTAN1, NBL1, EREG, MEIS2, YWHAE, DMD, ANXA1, PTTG1, EIF5A, HMGB2, SNAI2, ADAM19, IGL, COL11A1, HOXB6, COL1A2, CCL20, UBE2C, CD200,
IGFBP7, HTRA1, MXRA7, NEK2, BIK, LPAR6, TGFB1, IFI16, IFRD2, THBS2, CDK1, XIST, HMMR, ARHGDIA, EGR1, CAV1, DLK1, CCNB2, CXCL9, DCBLD2, SEMA3C, ANXA2, SPARC, KIT, SERPINB2,
TFPI2, DLGAP5, TNNT1, NT5E, GJA1, NDC80, COL3A1
